thapsigargin-7053
Homo sapiens, Harmonizome dataset CMAP Signatures of Differentially Expressed Genes for Small Molecules

Set type: small molecule perturbation
Association: gene-small molecule associations by differential expression of gene following small molecule perturbation
Measurement: gene expression by microarray

Increased expression (98):
- CRELD1 (CRELD disulfide isomerase 1)
- SOX9 (SRY-box transcription factor 9)
- HSPA13 (heat shock protein family A (Hsp70) member 13)
- MAP1LC3B (microtubule associated protein 1 light chain 3 beta)
- BHLHE40 (basic helix-loop-helix family member e40)
- TRIM2 (tripartite motif containing 2)
- GLRX (glutaredoxin)
- CAMTA2 (calmodulin binding transcription activator 2)
- H2BC17 (H2B clustered histone 17)
- ERP44 (endoplasmic reticulum protein 44)
- LARP6 (La ribonucleoprotein 6, translational regulator)
- RNASE4 (ribonuclease A family member 4)
- LPIN1 (lipin 1)
- SH3TC1 (SH3 domain and tetratricopeptide repeats 1)
- ETV5 (ETS variant transcription factor 5)
- CBX4 (chromobox 4)
- PPP1R15A (protein phosphatase 1 regulatory subunit 15A)
- SEC24D (SEC24 homolog D, COPII component)
- CLGN (calmegin)
- SLC2A10 (solute carrier family 2 member 10)
- TSPYL2 (TSPY like 2)
- WIPI1 (WD repeat domain, phosphoinositide interacting 1)
- BORCS6 (BLOC-1 related complex subunit 6)
- SLC31A1 (solute carrier family 31 member 1)
- SLC7A11 (solute carrier family 7 member 11)
- INHBE (inhibin subunit beta E)
- EPOR (erythropoietin receptor)
- MT1HL1 (metallothionein 1H like 1)
- KIAA0513 (KIAA0513)
- ARFGAP3 (ARF GTPase activating protein 3)
- MAFF (MAF bZIP transcription factor F)
- PLA2G3 (phospholipase A2 group III)
- FKBP14 (FKBP prolyl isomerase 14)
- SEC23B (SEC23 homolog B, COPII component)
- MTUS2 (microtubule associated scaffold protein 2)
- FICD (FIC domain protein adenylyltransferase)
- RRBP1 (ribosome binding protein 1)
- DNAJB9 (DnaJ heat shock protein family (Hsp40) member B9)
- TES (testin LIM domain protein)
- CD55 (CD55 molecule (Cromer blood group))
- FYN (FYN proto-oncogene, Src family tyrosine kinase)
- ANG (angiogenin)
- GTPBP2 (GTP binding protein 2)
- DDIT4 (DNA damage inducible transcript 4)
- MIR22HG (MIR22 host gene)
- GADD45A (growth arrest and DNA damage inducible alpha)
- FLJ42627 (uncharacterized LOC645644)
- VEGFA (vascular endothelial growth factor A)
- DNAJC12 (DnaJ heat shock protein family (Hsp40) member C12)
- PDIA4 (protein disulfide isomerase family A member 4)
- MBNL2 (muscleblind like splicing regulator 2)
- KIZ (kizuna centrosomal protein)
- ARTN (artemin)
- HERPUD1 (homocysteine inducible ER protein with ubiquitin like domain 1)
- ULBP2 (UL16 binding protein 2)
- TMEM39A (transmembrane protein 39A)
- MGAT2 (alpha-1,6-mannosyl-glycoprotein 2-beta-N-acetylglucosaminyltransferase)
- DDIT3 (DNA damage inducible transcript 3)
- SDF2L1 (stromal cell derived factor 2 like 1)
- EAF2 (ELL associated factor 2)
- VLDLR (very low density lipoprotein receptor)
- SH3BGR (SH3 domain binding glutamate rich protein)
- PCK2 (phosphoenolpyruvate carboxykinase 2, mitochondrial)
- LZTFL1 (leucine zipper transcription factor like 1)
- NUPR1 (nuclear protein 1, transcriptional regulator)
- AMOTL2 (angiomotin like 2)
- POPDC3 (popeye domain cAMP effector 3)
- EDEM1 (ER degradation enhancing alpha-mannosidase like protein 1)
- VAMP2 (vesicle associated membrane protein 2)
- RCAN1 (regulator of calcineurin 1)
- WARS1 (tryptophanyl-tRNA synthetase 1)
- TRIB1 (tribbles pseudokinase 1)
- FUT3 (fucosyltransferase 3 (Lewis blood group))
- ZNF165 (zinc finger protein 165)
- RPGR (retinitis pigmentosa GTPase regulator)
- ERO1B (endoplasmic reticulum oxidoreductase 1 beta)
- SLC1A4 (solute carrier family 1 member 4)
- BET1 (Bet1 golgi vesicular membrane trafficking protein)
- TXNIP (thioredoxin interacting protein)
- ARHGEF2 (Rho/Rac guanine nucleotide exchange factor 2)
- ATF3 (activating transcription factor 3)
- TULP3 (TUB like protein 3)
- SEL1L (SEL1L adaptor subunit of SYVN1 ubiquitin ligase)
- NIBAN1 (niban apoptosis regulator 1)
- THBD (thrombomodulin)
- MAP1B (microtubule associated protein 1B)
- AREG (amphiregulin)
- NFIL3 (nuclear factor, interleukin 3 regulated)
- MANF (mesencephalic astrocyte derived neurotrophic factor)
- ISG20 (interferon stimulated exonuclease gene 20)
- CHAC1 (ChaC glutathione specific gamma-glutamylcyclotransferase 1)
- ST3GAL5 (ST3 beta-galactoside alpha-2,3-sialyltransferase 5)
- HYOU1 (hypoxia up-regulated 1)
- LAMP3 (lysosome associated membrane protein 3)
- N4BP2L2 (NEDD4 binding protein 2 like 2)
- FUT1 (fucosyltransferase 1 (H blood group))
- RHOQ (ras homolog family member Q)
- PMAIP1 (phorbol-12-myristate-13-acetate-induced protein 1)

Decreased expression (98):
- SPATA2L (spermatogenesis associated 2 like)
- LOXL1 (lysyl oxidase like 1)
- MAST3 (microtubule associated serine/threonine kinase 3)
- FASTKD1 (FASTK mitochondrial RNA regulator 1)
- GDAP1 (ganglioside induced differentiation associated protein 1)
- RLN2 (relaxin 2)
- PLCXD1 (phosphatidylinositol specific phospholipase C X domain containing 1)
- MEGF9 (multiple EGF like domains 9)
- SUV39H2 (SUV39H2 histone lysine methyltransferase)
- HSPA1A (heat shock protein family A (Hsp70) member 1A)
- RAB30 (RAB30, member RAS oncogene family)
- CLDN11 (claudin 11)
- KCNS3 (potassium voltage-gated channel modifier subfamily S member 3)
- OPN3 (opsin 3)
- PCNA (proliferating cell nuclear antigen)
- BRINP3 (BMP/retinoic acid inducible neural specific 3)
- GTF2I (general transcription factor IIi)
- CHST10 (carbohydrate sulfotransferase 10)
- FMO4 (flavin containing dimethylaniline monoxygenase 4)
- CGA (glycoprotein hormones, alpha polypeptide)
- E2F8 (E2F transcription factor 8)
- TCP10L3 (t-complex 10 like 3 (pseudogene))
- DNAJA1 (DnaJ heat shock protein family (Hsp40) member A1)
- B3GNT1
- RNF126P1 (ring finger protein 126 pseudogene 1)
- SPOUT1 (SPOUT domain containing methyltransferase 1)
- PRRG4 (proline rich and Gla domain 4)
- PLA2G15 (phospholipase A2 group XV)
- BMP4 (bone morphogenetic protein 4)
- MANEA (mannosidase endo-alpha)
- FLT4 (fms related receptor tyrosine kinase 4)
- ARHGEF3 (Rho guanine nucleotide exchange factor 3)
- FHOD1 (formin homology 2 domain containing 1)
- PLEC (plectin)
- OSMR (oncostatin M receptor)
- EPPK1 (epiplakin 1)
- IGSF3 (immunoglobulin superfamily member 3)
- PCYOX1 (prenylcysteine oxidase 1)
- HSPA2 (heat shock protein family A (Hsp70) member 2)
- GPR19 (G protein-coupled receptor 19)
- ACKR3 (atypical chemokine receptor 3)
- RAB29 (RAB29, member RAS oncogene family)
- RHOB (ras homolog family member B)
- DUSP2 (dual specificity phosphatase 2)
- ADAM15 (ADAM metallopeptidase domain 15)
- C1orf159 (chromosome 1 open reading frame 159)
- CCNE2 (cyclin E2)
- PPP1R3C (protein phosphatase 1 regulatory subunit 3C)
- HMGB3P1 (high mobility group box 3 pseudogene 1)
- ZNF813 (zinc finger protein 813)
- LOC730101 (uncharacterized LOC730101)
- C1orf115 (chromosome 1 open reading frame 115)
- MAPKAP1 (MAPK associated protein 1)
- ZBED1 (zinc finger BED-type containing 1)
- OSGEPL1 (O-sialoglycoprotein endopeptidase like 1)
- NPY1R (neuropeptide Y receptor Y1)
- ACYP1 (acylphosphatase 1)
- FKBP5 (FKBP prolyl isomerase 5)
- FRS2 (fibroblast growth factor receptor substrate 2)
- ERCC6L (ERCC excision repair 6 like DNA helicase)
- SPRYD7 (SPRY domain containing 7)
- RGS19 (regulator of G protein signaling 19)
- SLC36A1 (solute carrier family 36 member 1)
- IPO8 (importin 8)
- RIC8B (RIC8 guanine nucleotide exchange factor B)
- B3GNT2 (UDP-GlcNAc:betaGal beta-1,3-N-acetylglucosaminyltransferase 2)
- PTPN3 (protein tyrosine phosphatase non-receptor type 3)
- AKR1C3 (aldo-keto reductase family 1 member C3)
- TMEM164 (transmembrane protein 164)
- FASTKD5 (FASTK mitochondrial RNA regulator 5)
- GRB7 (growth factor receptor bound protein 7)
- TK1 (thymidine kinase 1)
- PRKCD (protein kinase C delta)
- IL17RA (interleukin 17 receptor A)
- KCNS1 (potassium voltage-gated channel modifier subfamily S member 1)
- CA2 (carbonic anhydrase 2)
- SEC14L2 (SEC14 like lipid binding 2)
- HTRA1 (HtrA serine peptidase 1)
- EIF5A2 (eukaryotic translation initiation factor 5A2)
- PCDHB13 (protocadherin beta 13)
- ADGRE5 (adhesion G protein-coupled receptor E5)
- FAM111A (FAM111 trypsin like peptidase A)
- ADGRA3 (adhesion G protein-coupled receptor A3)
- ADCY6 (adenylate cyclase 6)
- SALL2 (spalt like transcription factor 2)
- POLE2 (DNA polymerase epsilon 2, accessory subunit)
- ZFP30 (ZFP30 zinc finger protein)
- DNMT3B (DNA methyltransferase 3 beta)
- IRX5 (iroquois homeobox 5)
- DAPP1 (dual adaptor of phosphotyrosine and 3-phosphoinositides 1)
- MUM1
- VWA1 (von Willebrand factor A domain containing 1)
- RHPN1-AS1 (RHPN1 antisense RNA 1)
- BDH2 (3-hydroxybutyrate dehydrogenase 2)
- RNF38 (ring finger protein 38)
- GATA6 (GATA binding protein 6)
- SLC6A14 (solute carrier family 6 member 14)
- GATA4 (GATA binding protein 4)
